HRC
Homo sapiens, CM4AI KOLF21J CRISPRi Gene Perturbation Atlas, Harmonizome

Up-regulated genes (366):
AASDH, ABHD15, ACKR3, ADAM29, AK5, AKNAD1, AKR1C2, ALDH3B1, ALG1L2, ALOX5, AMIGO2, AMOTL1, APOBEC4, APOM, ARAF, ARHGAP12, ARHGAP15, ARL14EPL, ARL4C, ARSF, ASB10, ASCL5, ATP1A4, ATP6AP1, ATP6V0D2,
B3GAT1, BCL2L1, BOC, BPIFA3, C10orf90, C14orf39, C1orf202, C1orf232, C6orf58, C8orf48, CABP4, CADM1, CALHM5, CBX8, CCDC102A, CCDC136, CCL5, CD274, CD300A, CD34, CD6, CDH2, CDH6, CER1, CHADL,
CHRM4, CIMAP1D, CIMIP4, CIZ1, CLEC18B, CLEC19A, CLEC6A, CLIP4, CNOT4, CNTF, COA6, CPEB3, CPHXL, CPLANE2, CPT1C, CRB1, CSK, CSTA, CTXND1, CX3CL1, CXCL16, CYGB, CYP26C1, CYP27B1, DACH1,
DERPC, DIO3, DKK1, DKK4, DLK1, DLX3, DLX5, DLX6, DMP1, DMRTA2, DNAI7, DNASE2B, DPP10, DYNLT2B, EDAR, EDEM1, EDN2, EFNA5, EFNB2, EIF2S1, ELF5, ELFN2, EPHA4, EPHA7, EPPIN,
ERN1, F7, FABP7, FAH, FAM107A, FAM167A, FAM221B, FAM240A, FBLL1, FBN2, FBXW4, FEZF2, FGF17, FGF3, FGF8, FOXG1, FOXO3, FOXO3B, FPGT, FREM2, FRG1, FRZB, FXYD3, FZD1, FZD5,
G6PC2, GABRB2, GCSAM, GDA, GLI3, GLIPR1L2, GLIS3, GLTPD2, GLUD2, GMFB, GOLGA6B, GPATCH2, GPC3, GPNMB, GPX2, GREB1L, GRHL3, GRIA1, GRIK2, GRM6, GSE1, GUCY1A1, GZMB, H4C14, HCRT,
HECTD2, HIGD1A, HPR, HSF1, HSPB2, ICA1L, ID4, IFIT1B, IFNGR2, IGDCC3, IGF2BP1, IGFBP5, IGSF3, IKZF2, IL16, IL2RB, ILKAP, INSYN1, IRS4, KIAA1958, KLF2, KLHDC8A, KLHL35, KRABD1, LHFPL7,
LHX2, LILRA6, LIPH, LNPEP, LOXL3, LRP2, LRRC25, LRRC3B, LRRC43, LRRC4C, LTB4R2, LTBP1, LTF, MADD, MAP1LC3C, MBTPS2, MECOM, MED12L, MEIOSIN, MEIS2, MEST, METTL24, MINAR2, MLC1, MLLT3,
MORN4, MYH7, MYO7A, NEBL, NEDD1, NELL2, NEU3, NOL10, NPAS3, NPHP1, NPIPA9, NPR3, NR2F1, NRG1, NRN1, NWD1, OLIG3, OR2A12, OR2D2, OR51B5, OR52N4, OR52P1, OTOA, OVOL3, PARD6A,
PAX3, PAX6, PBX4, PCDH17, PCID2, PDE10A, PDLIM5, PGM5, PHF23, PIAS1, PIDD1, PIH1D2, PITX2, PLEKHA3, PLEKHD1, PLGRKT, PM20D2, POLR3C, POP1, POSTN, POU6F2, PPIAL4G, PPP1CA, PQBP1, PRH2,
PRP4K, PTGER4, PTH2, PTPN9, PXDC1, RAX, REN, RGPD3, RLN1, RNASE6, RNF228, ROBO4, ROM1, RRN3, RSPH10B, RTN4RL1, S100A1, S100A4, SAMD5, SAT1, SATL1, SCGB1D4, SERPINA12, SERPINA5, SGPP2,
SH2D7, SH3TC2, SHROOM3, SHTN1, SIX3, SIX6, SLC2A5, SLC32A1, SLC36A3, SLC5A11, SLC6A12, SMIM35, SMIM39, SNX14, SOX11, SOX5, SP7, SPAG6, SPATA31H1, SPATA32, SPDYE8, SPMIP10, SPMIP11, SPTY2D1, SREK1,
SSBP2, SSX2IP, SULF1, SYT5, TBC1D3L, TBX20, TCEA3, TCF12, TCF3, TCF4, TCTN3, TEAD1, TFAP2B, THNSL2, THSD1, TLDC2, TLE2, TLE4, TMDD1, TMEM164, TMEM176A, TMEM179, TMEM255B, TMEM62, TMEM69,
TMEM86B, TMPRSS11F, TMPRSS15, TNC, TNFRSF19, TNFSF8, TPBG, TPTE, TRERF1, TRPC7, TRPM3, TRPV5, TTC29, TUSC3, UCP1, UNC119B, USH1G, UTS2R, VAX1, VEGFD, VMAC, VTCN1, VWA3A, WNT5B, ZAN,
ZAP70, ZC3H7A, ZCWPW2, ZFC3H1, ZFHX3, ZFHX4, ZFYVE16, ZIC4, ZNF358, ZNF467, ZNF503, ZNF521, ZNF586, ZNF726, ZNF746, ZNF98
